Organism: Homo sapiens
Source: CM4AI KOLF21J CRISPRi Gene Perturbation Atlas, Harmonizome

Up-regulated genes (237):
FAM81B, RFX6, PRSS50, CD48, ZPBP, OR52E5, TMDD1, SPRN, PCDHAC2, FAM153A, SPAG8, C2orf80, FGF4, APOBEC3A, PCDHGA3, ZNF474, ODAPH, COL1A1, RSPH6A, TYR, ASGR2, B4GALNT1, PATE4, YIPF7, PPP1R3A,
TEKT2, CRB1, SLC5A1, TBX5, CHCT1, LRRC73, C8orf90, RIC8A, ZNF467, NDUFB7, NUDT18, ZAR1, SNX22, NAA35, RAB27B, ZNF707, CD86, MSX2, FAM186B, NOG, TAS1R1, PTP4A1, AMER3, ORM2, SDHC,
SPMIP11, SURF6, MGP, MR1, PLEKHN1, TTC34, TMEM52B, TREML2, CDK2, RCN3, AZGP1, HSD17B2, TPPP2, HSD17B13, IGFL3, PLEKHG7, ACSL6, GGTA1, HTR2B, PXDC1, SMIM10, MYF6, TGM4, SCGB1A1, GID8,
TNFRSF19, HPCAL1, TBATA, PSD2, AJM1, OPRM1, CNTFR, SYT15, FAM78B, CDK2AP2, APOBEC1, AVPR1A, OPN1LW, GLUD2, CREM, RPS21, MED31, ALG1, POTEJ, CCR6, SLC10A6, FAM186A, IHO1, KRTDAP, IFNK,
ADAMTS16, ZNF99, RFPL3, SLC60A2, TMOD4, SPDEF, ADCY4, FCGR2A, CROCC2, IFIH1, C3orf22, MAP7D3, PCDHA4, TRIM31, TDRD9, TRHR, SLC34A3, TSSK2, ANKRD62, SMG1, BRINP3, TMEM235, ICAM4, CCDC97, ESR1,
PRDM7, LEKR1, SEMG1, ADRA2A, DEFB106B, SDR16C5, BARD1, TEKT5, SLC25A45, APCDD1, C3orf38, KCNK3, DCAF13, GLIPR1L1, DAG1, ARHGDIB, TMEM47, MOV10L1, C20orf144, PEX12, SYTL3, TNFRSF13B, TBC1D3L, CYP4F12, KDF1,
ZNF540, ADGRG1, CLEC2A, ZNF441, ART3, MARCHF4, TXLNB, KANK4, DNAJC28, GSTP1, PAPPA, GSK3A, FAM240A, ANKRD34A, CLRN1, LEP, PTGFR, CBLN1, FOXP4, GPR150, LTBP3, ZRANB1, IL33, RNF113B, CYTH4,
SLC6A17, F7, PPP1R1C, PCDHGA12, PLGLB1, PLPPR1, RAB40A, FOXP2, ZNF233, CREB3, CMPK1, ZNF491, SOAT1, SCRN2, PRICKLE4, STARD6, FUT6, DLX4, OR14A16, PHOX2A, CORO6, PROP1, ALG10B, DPP3, OPTC,
EDAR, CPHXL, CS, RLN3, PDZRN4, ATP10B, AQP4, PAX8, ACSL4, CASP5, MYOC, COL4A2, MOB3C, HSPB9, PARP3, TTC29, SLC2A2, GRIA2, PRDM1, VSIR, ABCD2, LAMA4, COX6A2, TNFRSF10B, DBH,
FOXA2, PAX2, SLC17A7, TAS2R19, CHRD, SLC25A6, RTL8C, PTGS2, H2AZ2, GUF1, SOX30, RBM46

Silenced gene: GRB7
